Organism: Homo sapiens
Source: Enrichr library Disease Perturbations from GEO
Set type: genes differentially expressed in disease samples or models against controls
Resource: http://www.ncbi.nlm.nih.gov/geo/

Up-regulated or higher (403):
A2M ABAT ABCF1 ACADVL ACTB ACTN4 ACTR2 ACTR3 ADAR AGPAT2 AGRN AGT AGXT AKR1B1 AKR1C3 ALDH1A1 ALDH2 ALDOA ANGPTL8 ANP32B ANXA4 ANXA5 APMAP APOBEC3C APOC1
APOC2 APOE APOL2 ARL6IP1 ARPC5 ATP5F1C ATP5F1E ATP5ME ATP5MG ATP5PB ATP5PF ATP6V0C ATP6V1E1 ATRAID B2M BAAT BAG6 BLOC1S5 C1orf115 C3 CALM2 CALM3 CAMK2N1 CAPNS1 CAPZA1
CCT4 CD63 CD74 CDC20 CDR2 CEBPB CERS2 CES1 CFL1 CHPT1 CISD1 CKB CKS2 CLTA CLTC CNOT7 COL9A3 COMT COX4I1 COX5B COX6C COX7A2 COX7B COX7C CPNE1
CRIP1 CRLF1 CRYZ CS CST3 CTSA CTSB CTSC CTSH CYB5A CYB5R3 CYBA CYCS DARS1 DAZAP2 DCXR DEFB1 DHRS2 DLK1 DNAJA1 DNAJC15 DPM1 DRG1 DSP DYNLL1
EEF1A2 EEF2 EIF1 EIF1B EIF2AK1 EIF3CL EIF3D EIF3E EIF3H EIF3I EIF3L EIF4A2 ENC1 EPCAM ERH F2 FAT1 FBXO2 FBXO7 FCGRT FOLR1 FSCN1 FTH1P5 FUCA1 GGH
GLO1 GLT8D1 GLUL GNG5 GPX1 GPX2 GPX4 GRN GSTM3 GTF2IP1 H1-0 H1-10 H2AZ1 H3-3B H3P6 H4C3 HAUS2 HEXB HIGD1A HLA-A HLA-C HMGA1 HMGA2 HMGB1 HMGN1
HMGN2 HNRNPA1 HNRNPA1P10 HNRNPA2B1 HNRNPK HSP90AA1 HSPB1 HUWE1 HYAL1 ID2 ID3 IDH2 IFI6 IFITM2 IFITM3 IGF2 IGFBP4 IGFBP7 IL32 IL4R IMPDH2 IRAK1 ISYNA1 ITFG1 KARS1
KPNA2 KPNB1 KRT17 KRT19 KRT8 KTN1 LAMP1 LAPTM4A LASP1 LBR LGALS1 LITAF LOC728825 LRP10 LYPLA2 LYPLA2P1 LYZ MAP4K4 MDH1 METTL9 MLEC MORF4L1 MPST MRPL40 MSRB1
MVP MXRA7 MXRA8 MYH9 MYL12B MYL6 MYO5C NAP1L1 NARS1 NCOA4 NDUFA6 NDUFAB1 NDUFB1 NDUFC2 NELFE NFKBIA NIPSNAP1 NOMO2 NPIPB5 NR0B2 NUCKS1 NXN OAZ1 ODAM OMG
OPHN1 ORM1 PABPC1 PABPC3 PACSIN2 PARK7 PCBP1 PCK1 PCK2 PCNA PDIA6 PDLIM1 PEG3 PFN1 PGAM1 PGC PHB2 PI4KAP2 PKD1P1 PKM PLIN2 PLOD3 PLPP3 PLXNB2 PNPO
POGZ POMP PON2 POTEKP PPDPF PPIF PRR11 PSMA3 PSMA6 PSMA7 PSMB1 PSMC5 PSME2 PTBP1 PTGES3 PTPRO PTTG1 QARS RAB13 RAB5IF RBBP7 RBCK1 RBX1 RELN RLIM
RNASET2 RNH1 RNPS1 RPA3 RPL17 RPL23A RPL24 RPL26 RPL3 RPL30 RPL31 RPL34 RPL36A RPL36AL RPL37 RPL39 RPL41 RPL6 RPL7A RPL9 RPLP0 RPS12 RPS13 RPS15A RPS2
RPS20 RPS21 RPS23 RPS24 RPS25 RPS27 RPS27A RPS27L RPS29 RPS3A RPS4X RPSA RRAGA RRM2 RTCB RTN4 RXRA S100A6 SCP2 SEPHS2 SEPTIN9 SERINC3 SERPINA1 SERPINA5 SERPIND1
SERPINF1 SF3B5 SH3BGRL3 SLC20A1 SLC25A1 SLC25A3 SLC25A5 SLC25A6 SLC2A14 SLC2A3 SLC39A4 SLCO1B3 SNRPD3 SNRPE SNRPG SOD1 SOX9 SRP14 SRSF2 SRSF4 STARD7 STAU1 STOM STRAP SUB1
SUMO2 SUMO4 SUN2 TAF10 TALDO1 TAX1BP1 TCEA1 TESC TFRC TGFBI THUMPD1 TIMP2 TK1 TKT TMA7 TMBIM6 TMC6 TMEM147 TMSB10 TNPO1 TOP2A TPI1 TPM1 TPT1 TPX2
TRMT112 TST TTLL12 TUBA1B TUBA1C TUBB TUBB3 TUBB4B TUBG1 TUFM TXN UBA1 UBA2 UBB UBD UGP2 UQCR10 UQCRB VAPA VAT1 VPS35 XPO1 XRCC6 YTHDF1 YWHAE
YWHAQ ZMIZ1 ZNF160

Down-regulated or lower (197):
ACAT2, ACTG1, ACTN1, ADAM11, ADH6, AFP, AGR2, AHSG, AKR1B10, AKR1C1, AKR1C2, ALDH18A1, AMBP, ANG, ANXA2, APOA2, APOB, APOH, APOM, ATIC, ATP5F1B, ATP5MC3, ATP6V1F, B4GALT1, BNIP3,
CAP1, CARM1, CAV3, CCL20, CCN2, CDC42EP2, CFAP70, CFI, CHPF, CLIC1, CLU, CNN2, CNOT9, COLGALT1, CP, CPED1, CSTB, CYC1, CYP27A1, DAD1, DEPP1, DHRS3, EEF1A1, EEF1B2, EEF1G,
EGR1, EIF5A, ELAVL3, EML4, ENGASE, ENO1, FABP1, FAM114A1, FAM162A, FAM168B, FDFT1, FGA, FGB, FGG, FN1, FST, FTL, GAPDH, GDF15, GDI2, GLRX, GNAS, GPX3, HAL, HDLBP,
HINT1, HPCAL1, HSD17B2, HSP90AB1, HSP90B1, HSPD1, HSPE1, IDH1, IDI1, IER3, IGFBP1, IK, INSR, ITM2B, KHNYN, LGALS13, LGALS3, LOC100505584, LOC100507328, LOX, LSM12, LSM7, MANF, MGST2, MT1E,
MT1F, MT1G, MT1H, MT1HL1, MT1X, MT2A, MYDGF, NDRG1, NDUFA13, NDUFC1, NME1-NME2, NUCLEOLIN, ODC1, OLA1, P4HB, PEBP1, PECR, PLA2G2A, PLAC8, PLIN3, POU5F1, POU5F1B, PPIA, PPIB, PRDX1,
PSMB4, PTMA, PTMAP5, RAB4B, RBP4, RHOF, RPL10, RPL10A, RPL11, RPL13A, RPL13AP6, RPL18, RPL18AP3, RPL19, RPL23, RPL27, RPL27A, RPL29, RPL32, RPL35, RPL35A, RPL36, RPL37A, RPL38, RPL4,
RPL8, RPLP0P6, RPLP2, RPS11, RPS16, RPS17, RPS18, RPS19, RPS26, RPS3, RPS5, RPS6, RPS9, S100A1, S100P, SCD, SDC4, SDR39U1, SEC61G, SEPTIN2, SERPINA3, SERPINE1, SFXN1, SLC39A14, SNRPD2,
SNURF, SPOUT1, SRPRB, SSR4, ST6GAL1, SULT1A1, SULT1A2, SULT1A4, TBCA, TF, TFPI, TM4SF5, TTR, UBA52, UBC, UQCR11, UQCRH, VEGFB, VIL1, WDR43, YIPF2, ZNF446

Gene list: Hepatitis C infection C0019196 human GSE2067 sample 309
Study: GSE2067
